Organism: Homo sapiens
Source: Harmonizome dataset CM4AI KOLF21J CRISPRi Gene Perturbation Atlas
Set type: gene perturbation
Association: gene-gene perturbation associations by differential expression of gene A following perturbation of gene B
Measurement: gene expression by RNA-seq

Increased expression (723):
EFHD2, CDH26, MPI, MARCHF10, CXXC4, GRIA1, SNAP29, ARG1, PIGW, PCF11, DPEP3, ZNF28, PCDH15, SLC13A5, C11orf65, CCDC88B, JMJD4, PTCHD4, ITGB8, PDE6G, ZNF510, FZR1, FBXW5, ASNSD1, CNTNAP5,
DNAJB12, ABCC9, DNAH6, CD302, GRAMD1C, FMO3, SPP1, ARHGAP24, TAP1, DNAJC14, MGARP, DZIP1L, OR1F1, TJP3, ZNF449, CNKSR1, PYDC1, KIF24, VPS9D1, SPSB2, CPNE9, HDDC3, LIPT1, PITPNM2, TPRA1,
LRRC4B, ITPRIP, CLHC1, CLEC2D, ASNS, ETNK2, MYO18B, NWD1, TRIB3, FBXO24, CDKL2, FAM133A, FTSJ1, SPHK1, PPM1M, GCC1, MROH6, ARHGAP18, WRAP53, PLK5, LRRC34, TMEM121, SLC43A1, NCCRP1, AGFG2,
TOE1, MMP24, NOXA1, RASSF6, PACSIN1, VCX, RBM43, POPDC3, NLRX1, ZNF829, ADRA1D, DNAJB9, PADI3, ADAM20, ADAM28, LMNTD2, TRIM34, HUNK, MASP1, C10orf95, THEM6, PEX11A, STARD5, PUS3, MGAT3,
HHIPL1, DEFB134, MAN2B2, TNFRSF10C, REEP6, ANO9, ANGPTL7, ZNF98, DNAH9, TAF5L, AMPD2, ZNF441, PCP4L1, TRAF1, SMTNL1, SMCO2, ST8SIA1, RTEL1, EXOC6, HELZ2, ICAM2, NUP62CL, SCTR, SDCBP2, ANPEP,
POLM, ARMC3, GDAP1L1, GALNT5, KIF12, RAB37, RAMP1, PI15, DTX3, FLT3LG, FAM162B, HRH3, COL4A3, PAPLN, LHCGR, ZMAT1, ZNF853, PIGA, ENPP2, RNF212B, SOX7, COG1, SLC26A5, GPR162, MS4A4E,
VWA5B1, AMY2B, MERTK, CARD14, MVK, ALK, PIGO, NKRF, TOLLIP, MFSD2B, SLFN12, CDX4, CCDC81, ZSWIM3, ACHE, RHOXF2, IFIT3, MAD2L1BP, ACOT8, TM6SF2, PTP4A3, MTMR6, CCDC144A, P2RY8, FPR2,
ECT2L, PCOLCE, EFHB, IL17RB, ZNF630, TMEM233, PANX2, ADGRE2, TMEM74, GABRA2, SLC30A4, SLC30A1, ASB18, HSD3B7, ARHGAP36, SLC15A5, GSC, LRCH2, SLC12A5, PGAP3, MYCT1, MYOM1, ZSCAN20, NPIPB11, KIAA0319,
PPT2, ADAMTSL1, FGFR3, HAUS7, ESPN, ARSA, FBLN7, CORT, TMEM175, SOX14, PDLIM3, C1QTNF2, TTC39A, GPR155, SEMA3B, CPNE2, ZNF667, ADRB2, EXO5, SSTR1, IPCEF1, PRR19, TMEM171, DUSP19, APLN,
SGPP2, TRPC6, CCNB3, SPARCL1, C19orf47, SYNPO2L, KCNB1, SEMA6D, KLK7, P2RY11, CSRNP1, VARS2, HESX1, CCDC22, CBX7, INTS15, CDH12, BLTP3B, H2AC13, CCDC181, KCNN4, ZNF841, ZNF843, FBXO43, CALB1,
LIME1, MAP1LC3A, SEC14L6, POU2AF3, SOD3, VWA1, F2RL1, OTUB2, MAT2A, FAM50B, TNN, EFCAB6, LETM2, SLFNL1, DNAH10, RFX8, PSD, ANKLE1, TSLP, HHLA1, SELENOP, SLC52A1, FOS, GOLGA6B, KAZALD1,
ATPSCKMT, ZNF548, ZNF784, ANKRD63, ANKRD65, ZAR1, CHST1, GPR146, CIMAP3, C19orf18, SLC35F4, CPHXL, NBPF26, WDR17, H2AC1, C8orf34, GPC2, CASQ1, SPMIP9, CHST3, CPEB1, CFD, LRTM3, GOLGA8N, KRABD2,
CNR1, LASP1NB, PCSK9, CPN1, CALY, RAB27B, RASL11B, COL9A3, AICDA, CLBA1, ARHGEF37, CD58, HLA-DOB, CALHM6, C6orf136, CFAP210, PRSS3, AGAP9, CDH24, TCAP, H2BC15, BCL2L10, H2BC13, CFAP161, PLPP7,
PLAC9, TRMT9B, METTL27, TAMALIN, C19orf84, MPZL3, NAIF1, CPO, SH2D3C, HEY2, ELN, TMEM106A, GSAP, DUSP1, C5AR2, DACT3, SLITRK1, STOX1, CCDC152, GP1BB, FKBPL, PKD2L2, C6orf141, FRRS1L, TSPAN10,
SMG9, GOLGA6L10, C3orf49, HTRA3, PRSS51, H3C12, SEMA4F, IFIH1, HPS6, ZKSCAN5, FUT4, ARMCX6, GABRQ, PNLIPRP1, KANK3, ATXN1L, RHCE, SYNPR, NUBP1, ZC3H7B, ATG14, CTSB, SALL1, MDGA2, GIT2,
MTMR10, NFATC4, CHSY3, GTPBP10, CHMP7, HBQ1, ZNF805, TGDS, RAD54B, ANKRD37, PIP4P1, TRIM9, PLEKHA3, TMEM25, POMK, AP1G1, GSTM4, CDK17, BARX1, RRP7A, ATP1A1, CCDC107, ZNF256, REXO4, PACRGL,
SPATS2, DPY19L1, LSM10, ENHO, MPDZ, LAMC1, SLC35E4, CORO7, IDS, VEGFB, UTP25, REDIC1, C20orf96, DDX60L, NOMO3, BOK, ADAM17, LINC02983, PTTG1, SRR, FARP1, MXD4, DNAJC6, CDADC1, AFF1,
MAIP1, CNOT3, CACNA2D1, GTF2E1, SCAF11, ZNF397, PLCL2, SH3GLB2, M6PR, SPPL3, SPATA2, SEPTIN8, BCAS2, EDRF1, SNUPN, GTF2I, SMAD4, CHCHD1, PPP2R5E, TAX1BP1, RASSF7, TUT4, ARL6IP4, RNF214, COG6,
PGK1, CNOT11, GLI2, RUMY2, FDPS, MYCL, ZBTB1, LRP11, AP4M1, ALDH3A2, WDR76, TRIM36, ZNF808, MX2, LIPE, BCAT2, UBE2L6, COQ9, NEK6, SLC25A44, USP51, PLXND1, NFATC2, ACBD6, PPP2R1B,
XPC, NOP56, TRNP1, SEMA5A, PTGIS, SEC63, TRIM39, CARMIL2, ZNF668, ANKAR, RPS6KL1, CDH23, CNOT6, NSD1, CNKSR2, TDRD7, CCNB1, AGO3, IQCB1, PLEKHJ1, MIDN, SNRNP200, PTPN2, ZNF33A, CCNL2,
RB1CC1, UBXN4, CDKAL1, EIF1B, GABPA, DUS1L, SERPINF1, C20orf203, PARP9, DOHH, LRRC4, WNT3, LDLRAD4, ZBTB32, PLCXD2, SLC4A3, SEMA4G, ITGA9, PCED1A, OLFM3, LAD1, ANO8, CCDC7, SH2B2, THBS3,
ARV1, TRAIP, HYCC2, ZNF783, LINC02610, C14orf93, PRR3, BACH1, EIF4A2, SELENOF, MMAB, NUAK2, NPW, UBAP2L, CCBE1, AHDC1, SETD4, SIL1, OAT, PBX2, LRRC4C, HNRNPA2B1, MED26, CD44, MPND,
PDK2, SWT1, COQ10A, RHBDF1, AIP, TTBK1, CYB5R5, ZNF30, FAM110A, BTN2A1, LCMT2, FOXB1, TNFSF13B, CSDE1, FAM229A, PCDHB2, ZNF343, TNK2, NABP1, HERPUD2, RTN1, LEAP2, PLAC1, ACKR4, KCNF1,
ZNF224, CLDN19, ARHGAP25, STAT2, CAMSAP3, TUFM, PHKA2, BBS7, HNRNPA1, EEF2, RGS7, IMPDH2, CNTNAP2, MBD4, DPH6, SLC25A17, DLG3, TM9SF3, DDR1, NCAPG, RPS6KB1, RBIS, TMTC2, SYPL1, IPO7,
SNCA, GTF2F2, GTPBP1, EXOC3L2, NPIPB6, CORIN, SPR, AMIGO2, ALDH1A2, MPV17L, SCHIP1, HYI, ICA1L, SLC44A3, ZNF672, CAMK1, RAB6B, SLC7A7, PCK2, TRIM62, IL17RC, U2AF1L4, ZNF276, SPACA6, ANXA2,
PMS2, GPT2, STRN4, SDCCAG8, PDPK1, TMEM256, AKR1B1, MIS18BP1, SLC39A11, ABHD18, DNAJB11, LRRC42, LUC7L3, AZI2, ATP13A3, TBCK, LIN28A, ACBD3, SPTLC2, PYGB, TKFC, GYG2, NARF, PRNP, MAPK14,
KDM2B, DMXL1, GTF2A1, TOPBP1, CHSY1, RIPK1, COTL1, NAA15, DNAJC21, WDR33, FILIP1L, TPD52, JAKMIP2, CDCA2, GORASP2, RFC1, F12, PKD1, TEAD4, RNF13, STAT1, CRADD, KDF1, MRPL40, BBLN,
MON2, ZNHIT1, PARK7, ZZZ3, KMT2A, ENOX1, RND1, PLD5, PDCD4, MDH2, PDCD6IP, PEX6, EYA3, SLC25A23, TPO, AKAP13, GDI2, CD9, NCOR1, TRIM59, CD151, AKAP8L, ATP5F1D, SPEG, ARHGAP44,
IMMT, FDX1, PGM1, SHPRH, DNM3, CYB5R3, DIPK1A, CTU2, HSPG2, LYPLA1, ESRP1, UBAP1L, CD99, NGLY1, HDAC5, HAX1, ATXN7L1, RPL19, INO80D, APRT, LDLRAD3, EI24, FHIT

Decreased expression (1000):
PCSK6, KLHL13, RILPL2, COPS4, ODF2, EMP3, TMEM67, CNKSR3, TCTN1, ATP2C2, SRRM5, GAL3ST4, DOC2A, FAM78B, EPDR1, CDAN1, CREB5, SNX19, IFI27, RHOD, SAXO2, FIBCD1, IFT122, UBE2O, SLC39A3,
DNER, C16orf95, TMEM18, DTX4, BMI1, BBS10, SOCS3, HSD11B1L, DOK4, SFT2D3, COMMD5, STX12, RIOX1, TEPSIN, SHLD1, DDRGK1, LIAS, HERC6, UMPS, RSU1, TAFA4, TASP1, ZNF593, RLIM, STXBP5L,
PPAT, IDH3G, ITGA8, CHST5, ITGAM, CPEB2, PHOX2B, CFB, KRTAP2-2, GSDMA, MSMB, LPAR1, HOXA10, GALNTL5, GALNTL6, FOXN1, SLC18A3, SLC18A1, SBSPON, SYT8, SMPD3, TTC24, NPY2R, PLA2G5, KRTAP1-1,
KRTAP1-3, LGALS9B, ACSS1, C10orf105, LMX1B, WNT10A, GAS2L2, ARHGAP40, KRT39, C4B, MEIS2, MEIS1, OPTC, PLA2G2E, PLA2G2F, MRGPRD, SERPINB3, GLIPR1, POU4F2, TMEM252, LMAN1L, TSPAN19, MMAA, INSL5, SLN,
TPD52L3, KRTAP10-2, KRTAP10-1, LGALS12, ORM2, ATXN3L, LOXHD1, GCGR, CSDC2, SEL1L2, CD28, PSG7, PSG1, GNMT, BCL2L15, OR5B2, OR4D2, HOXA9, SLC6A20, INCA1, GPR68, NT5C1A, OTOP3, LYZ, IP6K3,
DLX2, WDR91, USP18, INPP1, IFFO1, HNMT, CDH17, SI, DEFA6, DEFA5, DEFA4, RNF207, KIFC2, HTR1B, GFRAL, SMIM17, TPPP3, ZC3H12D, TF, APOBEC2, KCNV1, HERC3, SLCO2B1, PTPN22, MAPT,
SAMD7, AARD, PABPN1L, KLK3, IGF2, CYP27A1, C20orf141, EGR2, EGR3, FBXO40, SFRP4, UNCX, SIAH3, P2RX3, P2RX2, P2RX6, ZCCHC12, CNGB3, GRIN3A, CYP26B1, PCDH12, CHI3L2, HELT, CHI3L1, IL19,
GPKOW, BCO1, CCL18, PRR23B, MUC15, CCDC185, ANKFN1, BAHCC1, PCDHGA2, C2CD4B, OR1E1, DRD1, TTC9B, RANBP3L, POU2AF1, DDI2, ZFPM2, CDH19, NPBWR1, HTR1A, OR9I1, TRADD, F2RL3, SULT2A1, PLET1,
TMEM204, HMGCS2, CALHM1, CALHM3, ADAM2, ADAM8, GOLGA6D, TMEM62, IGFALS, RNASE11, SLC7A9, KLF2, POU1F1, C2orf66, TPGS1, EME1, DUOX1, CYP1A1, CYP1A2, CYP2A6, GCOM1, PKHD1L1, KIF9, TRIM43B, CXCR2,
DEFB107A, DPRX, HHATL, PRSS1, KLRB1, KNCN, SPANXD, OR2M3, KLHL1, LYG1, SERPINB10, SYNE3, OTC, EFCAB8, EFCAB3, DKK4, CST7, AMIGO1, LCNL1, NLRC3, DYDC1, OR56A4, SLC13A1, SLC13A2, IGFL1,
ZNF703, CT55, GHDC, RBMXL2, SMKR1, CNPY1, RFPL1, CLIC3, GAB4, DNAJB13, PLSCR5, KRTAP5-10, KRTAP5-11, SEMG2, CTF1, OR52L1, MYOD1, LRRC43, MATN4, A3GALT2, KRT2, TMCC2, TFAP2E, LRCOL1, PCDHGB7,
VAX2, VAX1, EDNRA, CCDC54, OR6C75, KRTAP21-3, KRTAP21-2, OR2T10, ZP3, ACE, SLC40A1, HHIP, NBPF8, PLA2G4B, OR8H2, HSF4, ZNF474, FCN3, ZMYND12, CSPG4, SCGB2A2, SCGB1A1, IL12B, CELA2B, PRSS57,
PRSS53, TMEM154, SLFN12L, DEFB116, DEFB112, DEFB113, AGRP, AGR3, ACSM1, DNAJC22, HEMGN, FZD9, AZIN2, DBX1, ITLN2, ITLN1, STMND1, SUN3, GPER1, ADIRF, PLGLB1, FBLL1, ZNF214, MGAT5B, MYBPH,
SLC30A10, GLTPD2, CHRM5, FSTL3, KRTAP10-4, PATE2, KCNJ10, TLCD2, NOS2, SMAGP, LAMP3, ADM5, TRPM1, BCAS1, GALNT15, RTN4RL1, ANKRD1, KCNH3, PARP15, DNAJB2, MSLN, ATP6V0D2, THEM5, PTPN7, MSH4,
CYP3A43, FRMPD1, FRMPD2, TGM4, SLX1A, OR10G2, DNAJB7, GLRA1, PADI6, ZPLD1, PPP1R3G, VPS37D, PF4V1, CHIA, MMEL1, SSX2, SHBG, TAS2R46, MMP12, GPRC5D, DNAH8, GPR17, C17orf78, FOXB2, WNT9A,
SOX30, KRTAP9-3, KRTAP9-4, GPR179, GPR174, MYOZ2, C2CD2L, OR1G1, NLRP7, NLRP2, ASCL4, ZNF774, DEFB127, DEFB125, CACNG3, ICAM5, BOD1L2, NRGN, C14orf180, IRX1, OR6B2, OR6B3, PITX3, CD33, CD34,
CD3D, OR9K2, ADAMTS18, OR51A4, HIGD1C, OR5A2, HOXB9, SPDEF, OR4E2, NR2F2, OR4C46, TPH1, SOST, DHRS2, EN2, SCIN, PRSS27, KRTAP4-8, KRTAP4-1, ST8SIA4, WAS, PCDHGA12, FGF9, FGF5, FGF3,
MIXL1, CNDP1, NPB, ARID5B, ARID5A, TLDC2, PMCH, KRTAP5-4, KRTAP5-5, KRTAP5-8, KRTAP5-9, OR6J1, GPR153, CYP4A22, FAM9A, DEFB105A, GRIFIN, TMEM132C, CFAP58, CFAP57, SLC22A7, EVPL, RTP2, RTP3, LVRN,
PRR29, ITIH3, ITIH2, RNF39, MYL7, DNAAF3, CYP7A1, LDHC, AIPL1, IKZF3, HMX1, REM1, OVCH2, SPPL2C, ATP1A4, KISS1R, TMC8, PRAMEF5, CLEC14A, CLCN2, MYO1H, DENND6B, LGALS7, CHD5, MPZ,
B3GNT6, B3GNT3, HLA-DRB5, RHO, OR2G6, NT5E, CRYGN, CRYGB, COQ6, OR52J3, LRRC61, SPINK13, OR5V1, GPATCH3, S100A5, TCP11, YY2, CCDC33, TMEM89, TMEM82, NEUROG3, NEUROG2, TRIM42, TRIM43, TRIM40,
CPB2, CRX, CD68, PSCA, KCNE2, OXCT2, OR52B6, SLC28A2, GPR183, RPS6KA4, RGPD4, SPP2, SPNS2, CA10, RAB26, LEFTY2, TNS1, PRLR, OR1L4, OR1L1, PRODH, GNAT3, GNAT2, F7, GSG1,
ABCG5, GADL1, ADAMTSL2, ADAMTSL5, TRPV5, TRPV2, POSTN, BIRC3, SLC5A10, DEFB106A, OR13D1, C12orf71, SERF1B, TRIM77, REN, CA6, HCRTR2, ZNF181, TAL1, MID2, PLXNB3, CRCT1, TNFSF18, FAM86B1, ATP1B4,
FABP4, GABRA4, GABRA6, NEU2, ASB10, ASB17, CHGB, SIGLEC5, LILRB3, SULT1A3, FAM156B, DPYS, ESX1, ADAM33, CSMD3, VPREB1, SLC16A6, ARHGAP30, PAX3, MBD3L3, RCSD1, UCP3, LRRC56, GJB1, CCL4,
SKOR2, SKOR1, GPIHBP1, TMEM191B, VSTM2L, GSTM1, GSTM3, GSTM5, CPT1B, FCGBP, SLC25A45, CYP4A11, OR10A3, OR10A4, AMTN, GSX2, IL5RA, USF1, TBX18, OR2T27, NOD2, VPS11, PKD1L3, TOMM20L, KRT28,
KRT24, HYAL4, PGBDF, BHLHE22, DPEP2, OR2B6, GABBR2, SERPINE1, SOX10, SOX15, PDLIM4, TM4SF1, ZNF468, OR5K2, WNT3A, NOXO1, PCDHB4, TINAGL1, ZNF662, CELA3A, DCAF4L1, UGT1A1, MUC2, DNASE1L2, MAGEA9,
MAGEA2, TEX13A, OR13F1, SYBU, TRIM10, TRIM15, EPS8L3, PRELP, TMEM176A, CX3CL1, NANOS2, SPINK7, PLIN1, CYP2A13, EGFL6, CYTIP, ADM, CELF6, BSND, HEATR9, FCGR1A, IGFL2, IGFL4, SLC46A2, SLC46A3,
OR7A10, IZUMO3, RAB9B, HPCAL4, LIPH, OR5B12, CTRC, ROBO3, SIGLECL1, ROBO4, SLC26A3, SLC26A4, SLC26A7, SLC26A9, SACK1G, COLEC12, FAM180B, TREM1, SLC5A1, UCN, ASB15, MED20, TIFAB, FGF22, CLEC12A,
SPOCK2, MYO7B, NAPSA, CSRP3, TGFBR3, SOX1, INHBE, TSHB, LY86, CD7, CD2, ZNF287, ZNF283, SLC6A18, CRYAB, UPK3B, LDHD, FOXQ1, HLF, TMPRSS11A, TMPRSS11F, OR5P2, SIX2, GPR75, GJA5,
CFHR3, SBK3, HABP2, ZNF583, SRL, LOX, GPR3, HNF4A, PRLHR, KLHL34, TAS2R5, TAS2R3, ATP6V1B1, P2RY2, MEP1A, GUCA1C, SYCP1, MCEMP1, ARHGDIB, KBTBD12, UCP2, HBA2, KLF15, MICAL2, OR2A25,
LBHD1, CPNE6, DNMT3L, OR2A1, RLBP1, COX7A1, OR5H1, FAM170A, OR4N5, ACTL10, RAB44, GABRB2, FOXD2, CAPN11, PCDHA6, OAS1, KLHL38, REG4, PCDHB14, GGT1, PTPRB, GGTLC1, WDR38, PCDHB12, AMY1C,
DEFB1, ZNF280A, MAGEB2, SNX20, PANX3, PTGDR2, TRIM67, ITK, FGFRL1, SLC25A18, CLEC3B, OR7C2, OR7C1, SPDYE18, AKR1D1, DAO, GAPDHS, MAG, PSAPL1, SP140, CATSPER4, HOXC9, HOXC5, C10orf67, TMCO2,
CCT8L2, TMEM17, PPIL6, CCDC92, ZNF575, PDZK1IP1, IL4, IL5, CGREF1, TLR7, TLR8, GZMK, SLC45A2, MIP, POTEB3, MC1R, ZAN, SLC9A3, ARHGEF33, TBX5, FAP, C1QTNF1, DUS2, PIWIL3, GKN1,
EXOC3L1, CCR1, CDKN2C, ZNF862, SAA4, GTSF1, PTCHD3, C6, VCX3B, MPPED1, OOSP1, FGFBP2, FGFBP1, TAS1R1, TAS1R3, FRK, UBTFL1, ASIC4, ASIC1, TOX2, BEST2, PCDHGC3, IL16, DLK1, TINAG,
LTV1, HNF1B, CSF3, CNGA3, SDR16C5, HSH2D, STAC2, SLC22A8, GATA2, HNRNPCL1, LAMA4, REP15, SPATC1, MAP6D1, OR8G1, MAGIX, IMPG1, GCSAM, LY6D, OR5M1, GRAP, DOK7, ARMC5, C10orf53, MYEOV,
RDH8, CYP4F8, CYP4F3, TMEM40, GCK, CYLC2, ENKUR, SLC25A2, ADRB3, UGT1A10, ACSL6, SMPX, TRIM31, IQCF6, IQCF5, TMPRSS6, ANO1, CSGALNACT1, GIPR, SLC1A7, RSPH4A, TBC1D3C, C20orf202, CEACAM5, CEACAM7,
FMO1, SPRR2A, SRGN, KRT83, OR2T6, DNAAF1, HEYL, OR51E2, RHCG, ZNF229, HOXC10, KIR2DL3, UNC5CL, BNC1, VN1R1, VN1R4, CYP21A2, GPR31, GPR35, CCER2, RAX2, TYROBP, FDXACB1, YIPF7, YPEL4,
CLEC10A, OR10H1, USP2, ZNF727, ZNF728, TNFRSF11B, OTOA, OTOS, CEP162, HAO2, SFTPA2, SFTPA1, CES4A, ACAP3, NFIC, BORCS6, H1-1, VSIR, CCDC9B, TBC1D3G, RETREG1, CBARP, PPP1R2B, TRMO, ABITRAM,
CRYZL2P-SEC16B, LOC112694756, CCN6, G6PC1, CLXN, CFAP77, DIPK2B, KASH5, CCDC187, FLACC1, CFAP100, NUPR2, SPACDR, RTL3, SPDYE9, GARIN1A, CFAP97D1, ITPRID1, H4C7, JHY, H2BW1, FAM236A, PPP4R3C, GARIN3, CFAP299,
ARMH2, TUBB8B, EZHIP, H2AC16, CFAP73, H2AC7, AKAIN1, C2orf92, GPR15LG, TMEM238L, H4C16, MCTS2, CTXND1, H4C15, CD8B2, FNDC10, SHLD3, TMA7B, OOSP4A, NPIPA6, CIMAP1D, CIMIP3, NHERF4, SAXO4, CIMAP1C,
LINC02762, TNS1-AS1, RBM33-DT, LY6S-AS1, RNF228, PPIAL4H, STRIT1, SMIM42, KDM4F, C3orf85, ZC3H11C, OR14L1, CIMAP2, ACKR5, SPMAP1, OR9H1, CATSPERH, CATSPERT, SLC60A1, OR5D3, LOC124904942, LOC128125816, LOC124905976, LOC122394732, LOC124903317

Gene list: SNRPG
small nuclear ribonucleoprotein polypeptide G.  (NCBI Entrez Gene Database, 6637)
